Organism: Homo sapiens
Source: Enrichr library LINCS L1000 Chem Pert
Set type: genes differentially expressed after treatment with a drug or compound
Resource: https://clue.io/

Up-regulated or higher (2):
ADH5, ASAP3

Down-regulated or lower (16):
- AFF1 (ALF transcription elongation factor 1)
- APMAP (adipocyte plasma membrane associated protein)
- ATF1 (activating transcription factor 1)
- ATXN2L (ataxin 2 like)
- CARMIL1 (capping protein regulator and myosin 1 linker 1)
- CCDC144A (coiled-coil domain containing 144A)
- CCND1 (cyclin D1)
- CDC14B (cell division cycle 14B)
- CRY2 (cryptochrome circadian regulator 2)
- HNRNPH3 (heterogeneous nuclear ribonucleoprotein H3)
- IFT81 (intraflagellar transport 81)
- OR2W1 (olfactory receptor family 2 subfamily W member 1)
- PLS1 (plastin 1)
- QTGAL (queuosine-tRNA galactosyltransferase)
- RASGRF1 (Ras protein specific guanine nucleotide releasing factor 1)
- RECK (reversion inducing cysteine rich protein with kazal motifs)

Set: CPC003 PC3 24H-flumethasone-10.0
